# ARL1

Organism: Homo sapiens
Source: CM4AI KOLF21J CRISPRi Gene Perturbation Atlas, Harmonizome

Up-regulated genes (218):
ABCC1, ACOT12, ACTRT1, ADAM19, ADGRF4, ALOX5AP, ALX4, ANGPTL5, ANKRD30B, APLNR, APOBEC3A, ARL8B, ARVCF, ARX, ASB9, BABAM2, BCL7B, BMP3, BSN, C1orf162, C1QL4, C2orf66, CABCOCO1, CABP5, CACNG2,
CATIP, CCDC149, CCDC87, CCL15, CCL27, CD19, CD300LF, CEACAM16, CFHR3, CGA, CHRM1, CLDN2, CRHBP, CSAG3, CSF1R, CYP2A6, CYTH4, DBR1, DES, DIO3, DKK1, DNAH8, DNASE2, EFCAB12, ELOVL3,
ERVV-1, EXOC3L4, FBXO47, FGD3, FGF14, FMOD, FNDC7, FOXG1, FRMD7, FYRD1, GAL3ST3, GALR2, GASK1B, GAST, GATA1, GATA6, GDF10, GEMIN6, GFAP, GIMAP2, GMPR, GNG12, GNRH2, GOLGA6L4, GPR132,
GPR153, GPR17, GPR68, GREM1, GRHL3, GRM6, GRM8, GTPBP1, H1-6, HBB, HEPACAM, HIGD2B, HNF4A, HS3ST3A1, HS3ST6, IER2, IL10RB, IL12A, IQCF1, ITGA2B, IZUMO3, JAGN1, KCNA4, KCNA5, KCNK4,
KLK11, LGALS4, LHFPL7, LIAS, LMOD2, LMX1A, LOC102724877, LOC114841035, LOC122319696, LONRF3, LPA, LRP5, LRRC24, LRRC43, LTF, LURAP1, MCHR1, MEIS1, MGAM2, MINDY4B, MPL, MROH8, MT1A, MUC13, MUC5B,
MYO1A, MYO1D, NCAM1, NOS1AP, NOS2, NOTCH2NLB, NOTUM, NPBWR1, NPIPA3, NRGN, NSMAF, NTN5, NXF2, NXPE1, OR13G1, OR2AG1, OR3A3, OXA1L, PADI1, PCARE, PGC, PHTF1, PI16, PLA2G12B, PNMA8C,
POTEJ, PPFIA1, PPP1R35, PRDM16, PRR23A, PSKH2, PTCD2, PTGIR, PTH1R, PTP4A1, PTPRG, RAB11FIP2, RAET1E, RASA3, RBMXL2, RGSL1, RLBP1, RNASE6, RNF144A, ROR2, RPRD2, RS1, SAA1, SAPCD2, SCEL,
SFTA2, SGCB, SIX3, SLC22A10, SLC24A4, SLC30A2, SLC46A3, SLC6A13, SLC6A20, SLC9C2, SLITRK1, SMCO3, SMIM14, SMLR1, SPHKAP, SPINK14, SPRR1B, STAB1, SUPT20HL1, TAS2R46, TEX12, TEX13C, TIGIT, TMEM14C, TMEM204,
TNPO3, TOM1L1, TOMT, TPRX1, TRDN, TSGA13, UBL7, UMOD, UMODL1, UNC45B, UROC1, USP39, WFDC6, ZNF287, ZNF467, ZNF474, ZNF560, ZPLD1
